Gene set: pantothenic-acid
Species: Homo sapiens
Database: Harmonizome dataset LINCS L1000 CMAP Chemical Perturbation Consensus Signatures
Set type: small molecule perturbation
Association: gene-small molecule associations by differential expression of gene following small molecule perturbation
Measurement: gene expression by L1000 assay

Increased expression (262):
DYNLT3, CASP7, CEP57, TARBP1, FSD1, PFKL, NR2F1, CARMIL1, CRK, APBB2, PLCB1, PRF1, KMO, STUB1, TBXT, CXCR6, SLIT2, SHOX2, WNT5A, ZNF586, KLK12, SAA4, MAU2, PCBP3, LRRC32,
GAPVD1, POLG, DCC, ZNF134, TCF7L2, TMEM158, EML1, ATP2A3, ADAM23, LAIR1, LLGL2, KYAT1, CYP2D7, SYNM, PPP2R5D, UBE2S, TAF7, ROCK2, APOL6, MARK1, KLHDC3, CHIC2, EHBP1, H3-3B, CCR1,
DDX1, CD14, GABRA2, PPP6R2, L1CAM, TGFBR2, RPRM, ALDOB, ATP9A, SLCO4A1, SMC6, GEM, GBP2, TRAPPC10, PTCH1, EFEMP1, TPI1, ARHGEF10, AFTPH, PIK3C2G, NIPBL, SLURP1, INPP5A, OCA2, ICOSLG,
FTCD, REPIN1, FOXG1, DLX6, EXPH5, EIF5, GZMA, MZF1, LAIR2, HGS, ALS2CL, CSDE1, PRAMEF12, MAB21L4, SPINK4, GNB3, CD8A, PPP2R2B, BCL2L14, ZNF384, KIAA1549L, BACH1, ANAPC2, MAPKAP1, GNLY,
SVEP1, SH3BP4, CSRP2, SERPINF2, MCPH1, PTPRG, LYST, ZMIZ2, HECW1, GNG11, PLA2G2D, KLHL26, KLK13, CYTH4, CASP5, NKIRAS2, RALBP1, ABR, CD72, PDK3, FFAR2, NPTX1, DDN, ETV7, CCR5,
COBLL1, FGF2, KYNU, SOBP, NKG7, TNFSF18, MCTP1, ANKRD28, SIRT7, TBXAS1, NPLOC4, TBXA2R, ATG7, ASAP2, ADM, SIRT6, VTI1B, FYCO1, WDR70, BIN2, ZSCAN32, GLUL, A1CF, NPHS2, GRIN1,
RECQL5, PDE2A, KLRK1, CPLANE1, IL15RA, ADAMTS13, MMP12, GABRP, SLC37A4, SIK3, IKBKE, SOD3, CCDC22, KIF20B, ABCA1, EZH1, SLC12A3, LAMB1, GOLGA6A, AURKC, CST8, MTARC2, FOXD1, SOX9, ZSCAN5A,
SCAMP2, YWHAH-AS1, TRIT1, MTMR2, AOX1, THRA, SLC25A10, GMDS, CACTIN, ANKLE2, ADAMTS5, PREP, SLC5A5, HMG20B, SYT2, YME1L1, RNF130, SPIB, MED20, LAMA2, SPSB3, GATD3, TUBD1, NUP85, MOSPD2,
TEX261, CCRL2, CHST15, WAC, ZNF266, PRY, CYP3A5, MRPS2, PROP1, SLC3A1, EHD3, ANO3, TUBGCP2, KCNC3, SEMA4F, NKAPD1, UBR2, SLC22A7, GPA33, TTC38, ACADS, NR1H3, ZNF271P, CACNA2D1, CTNND2,
FMO3, PLA2R1, HRH3, ZEB1, DEFA5, OSBPL3, EPB41L4A, CYB5R3, UBE2I, HMGCS2, CAMKMT, GSTM5, AP1B1, XK, MAGEA1, RETREG1, DCAF6, POLA1, CNTLN, PLEKHM1, PPL, TOR1B, VWA8, PLA2G2F, NTRK3,
PSG4, PRPH, CENPM, RAB8A, LAMA4, SERPINA4, GEMIN7, PTBP1, CLTCL1, CBX7, GPI, DNMBP

Decreased expression (349):
TIAM1, CDC42, MATN3, OPN1SW, MOBP, ICAM4, COL4A5, QPRT, SELPLG, MTMR10, CASP10, EXOC6B, HLA-DMA, LSM5, SEC61G, CACNA1I, RRS1, MDK, CADM4, NFATC4, SLC44A1, NUDT9, CCT6A, CSPP1, DFFB,
NAP1L2, IL6R, MOG, RAVER2, ADAM30, PPP1R13B, MLH1, NUP43, NUFIP1, RNF125, SPOCK3, HAPLN2, RSRC1, NME1, HSPA8, GPR183, UBE2E1, ESF1, CPPED1, PLSCR3, DDX42, CDC14A, XIAP, EIF5B, TMEM223,
ADCY8, LACTB2, DIP2A, MYO7B, POGLUT1, HNRNPA3P1, ZNF141, RLN2, CRYGB, TSPYL4, ARFGEF1, COL11A2, IL11RA, GPX7, GNAT3, IFNGR1, EFEMP2, BACE2, ACVR1, KIF1A, ZC2HC1A, CYP7B1, CHST1, GOSR1, MTM1,
RASGRP3, SETD6, PNPLA4, PEG3, HHLA2, PSEN2, GPR85, NDUFS8, SOX5, YWHAB, KIF24, CNKSR1, WT1-AS, CDH8, NKX2-1, FAM110B, LRP8, NR3C1, LIG3, WSB1, MRPL20, TMEM254, LANCL2, COL16A1, CAMK4,
PDE6B, CRABP1, COL9A1, DOC2A, ZNF334, VPS35, CLEC11A, LPAR3, PKNOX2, RHOF, FGFR4, NYX, TAF15, CRCP, MAGED2, CARD9, ABHD6, S100A6, MRC2, KCND2, SLC67A1, KRTAP1-3, CCT6B, KAZN, NAA15,
MAP2K7, THBS3, CDKN1B, TRMT44, SNORA21, IL17B, PPFIBP1, CPLX2, TNMD, ARSD, MYCT1, ADAMTS7, IRX5, EPN3, CADPS, NR5A1, MAP7, NUDT7, KLHL27, CTAGE1, GRM3, FSCN2, KRT35, RGS7, CNOT9,
IQCK, TMEM87A, CCL23, NINL, OTOR, CLCF1, RRH, SLC22A17, SULT1A2, WWP1, CASP6, ITGAV, MXRA8, CCL1, SPAG16, RWDD1, MAST4, PRSS50, ZNF721, CLIC2, CFAP43, MED23, GMFG, ARMCX2, REPS1,
SPICE1, ADAMTSL4, PRDM9, EDNRA, ARHGEF16, SS18L2, EPX, TESMIN, MYOZ3, CDH12, F11R, GRK3, CLK4, ATP8B1, NOVA1, ERCC1, SEMA6A, TRIM17, MBTD1, FCF1, NLRP1, NINJ2, XRCC2, PPP3R1, RCBTB1,
ACAA1, SLC13A1, MROH9, MACROH2A2, DMBT1, CYTIP, PHACTR1, CPQ, ZNF682, MAP6D1, SRGN, CCR6, IL9, RASGRF1, ANXA6, PI15, ATP5ME, LINC02249, CHD3, UNC5C, TEX264, RYBP, VASH2, IPCEF1, TMEM156,
DNAI7, TP53TG1, TIMM50, MFSD6, OR2W1, CTAGE11P, MDM2, MAF, FUT7, GNAT1, ALPL, USP4, CCZ1B, ADAT1, TLL2, SCGB1D1, MRPL17, RPL23AP32, POLQ, MSMB, THG1L, COL2A1, PARK7, HIGD1B, SGCA,
OPRD1, MORC1, AMD1, NXPE3, CA7, CYTL1, CD320, B3GALT5, PGK2, CGB3, SPOP, CDON, ADGRL2, NOP14, CASQ1, TNFRSF25, SLCO3A1, TAS2R3, LUZP2, RHOG, COQ8B, KLHL2, ATP5MF, NRDE2, SEC14L1P1,
ZMYM2, UGGT2, ANKMY1, DDX21, CTSG, SPARC, POLR1B, CCL27, MAFG, RUFY3, PNMA8A, BMP5, AP3S2, PER3, TIMM22, TIMM10, NPIPB3, ANKRD34C, ATP11A, TBX4, PRKAR1B, RGS6, ATP5MC1, NAALADL1, MYO9A,
ATP5IF1, NOX3, RPS26, ZNF80, WT1, TMBIM4, KRT7, ZNF593, CHST11, KPNA6, IFITM1, CFAP68, FAM114A2, TBCA, FBXL2, DNAJB14, PCSK5, VEZT, DENND1A, EBAG9, B3GAT3, NRXN2, NUP58, FST, CNMD,
SSX7, HAUS2, EFNA5, AGPAT4, TNFAIP8, HHIPL2, RPS6KA6, CDR1, SNHG3, IRF4, MYH10, PDPK1, FBXO2, OLFML3, CLUL1, DRC11, CTSZ, PLAG1, BTC, CORO2A, TYMS, FAM131A, SNTG2, SMARCD3
